Organism: Homo sapiens
Source: Harmonizome dataset Tahoe Therapeutics Tahoe 100M Perturbation Atlas
Set type: drug perturbation
Association: gene-drug perturbation associations by differential expression of gene following drug perturbation
Measurement: gene expression by RNA-seq

Increased expression (100):
- COL6A3 (collagen type VI alpha 3 chain)
- PSD3 (pleckstrin and Sec7 domain containing 3)
- GBE1 (1,4-alpha-glucan branching enzyme 1)
- ITGA2 (integrin subunit alpha 2)
- PLOD2 (procollagen-lysine,2-oxoglutarate 5-dioxygenase 2)
- EXT1 (exostosin glycosyltransferase 1)
- FNDC3B (fibronectin type III domain containing 3B)
- KLF7 (KLF transcription factor 7)
- WWTR1 (WW domain containing transcription regulator 1)
- PRELID2 (PRELI domain containing 2)
- GLIS3 (GLIS family zinc finger 3)
- NKAIN3 (sodium/potassium transporting ATPase interacting 3)
- HMGA2 (high mobility group AT-hook 2)
- DOCK5 (dedicator of cytokinesis 5)
- ERRFI1 (ERBB receptor feedback inhibitor 1)
- PPFIBP1 (PPFIB scaffold protein 1)
- DPYD (dihydropyrimidine dehydrogenase)
- MICAL2 (microtubule associated monooxygenase, calponin and LIM domain containing 2)
- PDLIM5 (PDZ and LIM domain 5)
- DST (dystonin)
- VMP1 (vacuole membrane protein 1)
- VCL (vinculin)
- NAV1 (neuron navigator 1)
- VEGFA (vascular endothelial growth factor A)
- PDE10A (phosphodiesterase 10A)
- VEGFC (vascular endothelial growth factor C)
- JARID2 (jumonji and AT-rich interaction domain containing 2)
- HIPK2 (homeodomain interacting protein kinase 2)
- SLC4A7 (solute carrier family 4 member 7)
- LAMC1 (laminin subunit gamma 1)
- ANO6 (anoctamin 6)
- FNIP1 (folliculin interacting protein 1)
- MAGI2 (membrane associated guanylate kinase, WW and PDZ domain containing 2)
- ASPH (aspartate beta-hydroxylase)
- DPYSL3 (dihydropyrimidinase like 3)
- TFPI (tissue factor pathway inhibitor)
- EFNA5 (ephrin A5)
- HAS2 (hyaluronan synthase 2)
- ST3GAL1 (ST3 beta-galactoside alpha-2,3-sialyltransferase 1)
- NAV2 (neuron navigator 2)
- ADAM19 (ADAM metallopeptidase domain 19)
- ZBTB20 (zinc finger and BTB domain containing 20)
- VPS13B (vacuolar protein sorting 13 homolog B)
- ELL2 (elongation factor for RNA polymerase II 2)
- ANTXR2 (ANTXR cell adhesion molecule 2)
- ADAM12 (ADAM metallopeptidase domain 12)
- EGFR (epidermal growth factor receptor)
- KCNMA1 (potassium calcium-activated channel subfamily M alpha 1)
- MYH9 (myosin heavy chain 9)
- LHFPL2 (LHFPL tetraspan subfamily member 2)
- RAI14 (retinoic acid induced 14)
- ZEB2 (zinc finger E-box binding homeobox 2)
- PALM2AKAP2 (PALM2 and AKAP2 fusion)
- SBF2 (SET binding factor 2)
- AGAP1 (ArfGAP with GTPase domain, ankyrin repeat and PH domain 1)
- CNTN5 (contactin 5)
- SMYD3 (SET and MYND domain containing 3)
- NRIP1 (nuclear receptor interacting protein 1)
- KDM7A (lysine demethylase 7A)
- ATXN1 (ataxin 1)
- MSN (moesin)
- MACF1 (microtubule actin crosslinking factor 1)
- PICALM (phosphatidylinositol binding clathrin assembly protein)
- MAP4K4 (mitogen-activated protein kinase kinase kinase kinase 4)
- ANKRD36 (ankyrin repeat domain 36)
- LTBP1 (latent transforming growth factor beta binding protein 1)
- KIRREL3 (kirre like nephrin family adhesion molecule 3)
- HIVEP2 (HIVEP zinc finger 2)
- ITPR2 (inositol 1,4,5-trisphosphate receptor type 2)
- STK38L (serine/threonine kinase 38 like)
- DCBLD2 (discoidin, CUB and LCCL domain containing 2)
- HDAC9 (histone deacetylase 9)
- MBNL1 (muscleblind like splicing regulator 1)
- PDE4D (phosphodiesterase 4D)
- FER (FER tyrosine kinase)
- YEATS2 (YEATS domain containing 2)
- FAT1 (FAT atypical cadherin 1)
- SDC2 (syndecan 2)
- CPQ (carboxypeptidase Q)
- MTSS1 (MTSS I-BAR domain containing 1)
- SEMA5A (semaphorin 5A)
- USP47 (ubiquitin specific peptidase 47)
- PDE3A (phosphodiesterase 3A)
- OSMR (oncostatin M receptor)
- RUNX1 (RUNX family transcription factor 1)
- JAK2 (Janus kinase 2)
- NPC1 (NPC intracellular cholesterol transporter 1)
- ATP13A3 (ATPase 13A3)
- COL5A1 (collagen type V alpha 1 chain)
- MAP1B (microtubule associated protein 1B)
- CD109 (CD109 molecule)
- NRP1 (neuropilin 1)
- NOTCH2 (notch receptor 2)
- SLC22A23 (solute carrier family 22 member 23)
- RIGI (RNA sensor RIG-I)
- UACA (uveal autoantigen with coiled-coil domains and ankyrin repeats)
- PAPPA (pappalysin 1)
- ABLIM3 (actin binding LIM protein family member 3)
- FAM20C (FAM20C golgi associated secretory pathway kinase)
- ARHGAP29 (Rho GTPase activating protein 29)

Decreased expression (100):
- HSPA5 (heat shock protein family A (Hsp70) member 5)
- VIM (vimentin)
- GAPDH (glyceraldehyde-3-phosphate dehydrogenase)
- MT2A (metallothionein 2A)
- COL1A1 (collagen type I alpha 1 chain)
- HSP90B1 (heat shock protein 90 beta family member 1)
- TMSB10 (thymosin beta 10)
- SPARC (secreted protein acidic and cysteine rich)
- PABPC1 (poly(A) binding protein cytoplasmic 1)
- IER3 (immediate early response 3)
- PTMA (prothymosin alpha)
- RPS8 (ribosomal protein S8)
- FTL (ferritin light chain)
- IGFBP3 (insulin like growth factor binding protein 3)
- CXCL8 (C-X-C motif chemokine ligand 8)
- RPS6 (ribosomal protein S6)
- COL1A2 (collagen type I alpha 2 chain)
- RPL35A (ribosomal protein L35a)
- FN1 (fibronectin 1)
- CALR (calreticulin)
- NDRG1 (N-myc downstream regulated 1)
- ACTG1 (actin gamma 1)
- TGFBI (transforming growth factor beta induced)
- NAMPT (nicotinamide phosphoribosyltransferase)
- TPM4 (tropomyosin 4)
- ENO1 (enolase 1)
- EIF1 (eukaryotic translation initiation factor 1)
- SLC39A14 (solute carrier family 39 member 14)
- RPL23 (ribosomal protein L23)
- LGALS1 (galectin 1)
- RPL8 (ribosomal protein L8)
- RPL11 (ribosomal protein L11)
- MARCKS (myristoylated alanine rich protein kinase C substrate)
- S100A9 (S100 calcium binding protein A9)
- LDHA (lactate dehydrogenase A)
- RPS19 (ribosomal protein S19)
- RPLP1 (ribosomal protein lateral stalk subunit P1)
- CADM1 (cell adhesion molecule 1)
- RPS3 (ribosomal protein S3)
- B2M (beta-2-microglobulin)
- RPL19 (ribosomal protein L19)
- TPT1 (tumor protein, translationally-controlled 1)
- UBC (ubiquitin C)
- RACK1 (receptor for activated C kinase 1)
- SERPINE1 (serpin family E member 1)
- RPL28 (ribosomal protein L28)
- CANX (calnexin)
- HLA-B (major histocompatibility complex, class I, B)
- CAVIN1 (caveolae associated protein 1)
- RPL12 (ribosomal protein L12)
- RPL30 (ribosomal protein L30)
- RPL5 (ribosomal protein L5)
- RPS20 (ribosomal protein S20)
- P4HB (prolyl 4-hydroxylase subunit beta)
- RPL7 (ribosomal protein L7)
- RPL26 (ribosomal protein L26)
- TMSB4X (thymosin beta 4 X-linked)
- MT1X (metallothionein 1X)
- FTH1 (ferritin heavy chain 1)
- PKM (pyruvate kinase M1/2)
- RPL37A (ribosomal protein L37a)
- RPLP2 (ribosomal protein lateral stalk subunit P2)
- RPLP0 (ribosomal protein lateral stalk subunit P0)
- YBX1 (Y-box binding protein 1)
- GNAS (GNAS complex locus)
- RPL36 (ribosomal protein L36)
- RPL34 (ribosomal protein L34)
- ANXA2 (annexin A2)
- RPS12 (ribosomal protein S12)
- NAP1L1 (nucleosome assembly protein 1 like 1)
- P4HA2 (prolyl 4-hydroxylase subunit alpha 2)
- YWHAZ (tyrosine 3-monooxygenase/tryptophan 5-monooxygenase activation protein zeta)
- EEF2 (eukaryotic translation elongation factor 2)
- DSTN (destrin, actin depolymerizing factor)
- S100A6 (S100 calcium binding protein A6)
- S100A10 (S100 calcium binding protein A10)
- ALCAM (activated leukocyte cell adhesion molecule)
- TMEM158 (transmembrane protein 158)
- MTDH (metadherin)
- COL3A1 (collagen type III alpha 1 chain)
- WSB1 (WD repeat and SOCS box containing 1)
- HSP90AA1 (heat shock protein 90 alpha family class A member 1)
- RPS5 (ribosomal protein S5)
- RPL37 (ribosomal protein L37)
- SERPINE2 (serpin family E member 2)
- SEPTIN7 (septin 7)
- LMAN1 (lectin, mannose binding 1)
- RRBP1 (ribosome binding protein 1)
- RPS14 (ribosomal protein S14)
- RPL32 (ribosomal protein L32)
- ERO1A (endoplasmic reticulum oxidoreductase 1 alpha)
- RPS13 (ribosomal protein S13)
- RPS25 (ribosomal protein S25)
- RPS24 (ribosomal protein S24)
- LOC112694756 (uncharaterized LOC112694756)
- NPM1 (nucleophosmin 1)
- SOD2 (superoxide dismutase 2)
- TM4SF1 (transmembrane 4 L six family member 1)
- RPS11 (ribosomal protein S11)
- POSTN (periostin)

Gene set: Zileuton_HS-578T
Zileuton perturbation in HS-578T cell line (Tahoe Therapeutics)
